Organism: Homo sapiens
Source: Enrichr library LINCS L1000 Chem Pert
Set type: genes differentially expressed after treatment with a drug or compound
Resource: https://clue.io/

Up-regulated or higher (68):
ABCA5, ABCB6, ABCD3, ACSL1, ADCY9, AFM, AK2, AKT3, ANKMY1, ANKRD12, APEH, ARHGAP33, ARHGAP35, ARID5B, ASCL1, ASMT, ATF2, ATP2B1, ATP6V0E1, B3GAT1, B3GNT1, BMP7, BUB1, CASP6, CAV1,
CCDC81, CCHCR1, CD47, CD80, CD81, CHKB, CLN5, COMMD4, CRBN, CREM, CRYZ, CSH1, CSNK2A1, DDR1, DPM3, DRD1, DSP, EDNRB, EHD3, ELK4, EN1, EP300, FADS2, FBXO11, FBXO24,
FUBP1, FZD9, GFAP, GOLGA1, HBS1L, HDGFL3, HNRNPDL, IL15, KBTBD11, LGI1, MFSD1, MISP, MYDGF, NIPSNAP1, RASGRF1, STK10, TATDN2, TRIM13

Down-regulated or lower (56):
AASS, ADAMTS7, ADCK2, ADGRE3, ADGRE5, ADRB2, AGGF1, ALOX12, ALOX12B, ANKHD1, ANKRD36BP2, AOAH, ARHGAP28, ARID4B, ASTN1, ATP6V1D, BBLN, BCLAF1, BRD3OS, BSPRY, CBS, CDC16, CENPC, CHRNA4, COX7C,
CPA2, EED, EML3, FAT1, FOLH1, GAPDH, GDI2, GFI1B, GNAS, GNPDA1, GUCY1A2, HAUS7, HSPG2, IDH3G, IL16, IRF5, KCNQ2, KXD1, LRP10, LYST, NRIP3, OXCT1, PIGB, PRPF18, PTPRK,
RFC2, RNMT, RRP1B, SH3BP5, TP53BP2, TSPAN4

Gene list: CPC011 A549 24H-cerivastatin na-10.0
